Organism: Homo sapiens
Source: Harmonizome dataset DeepCoverMOA Drug Mechanisms of Action
Set type: drug perturbation
Association: gene-small molecule associations by differential expression of gene following small molecule perturbation
Measurement: protein expression by mass spectrometry

High expression (100):
HMCN1, MNX1, KIF20A, IGFBP2, CST6, C1QTNF3, F5, CDT1, BIRC5, SGO2, SMTN, PIP, TNFRSF12A, ITM2B, JUN, ZG16B, BTBD3, AURKA, IGFBP6, UBE2S, TP53, KIFC1, VTN, TROAP, CLU,
QSOX1, COL14A1, CDCA8, CCN2, HBA1, FN1, PCSK9, ASPM, TIMP2, IGFBP3, RNASE4, H1-0, THBS1, F2, SERPINE1, FSTL3, RNF149, PRG4, CILP2, C7, PLK1, THBS2, HAL, ARHGAP19, INCENP,
SHC4, GAS2L3, TIMP3, KIF23, CENPF, PRC1, ANLN, TMOD2, RBX1, CHRD, STC2, FHL1, CENPE, CCN1, MORF4L2, KIF18A, COL12A1, TPX2, TIMP1, MAGEA12, AURKB, APOE, CST3, IFFO2, CCNB1,
SHCBP1, CCDC158, NDUFA11, KIF2C, LTBR, TK1, ADM, CKS2, ARHGAP11A, SERPINE2, TAGLN, KIF11, STK17B, CREBZF, PDGFA, KMT5A, KDELR3, AKR1C3, CDKN1A, MAP3K1, CPA4, CBR1, HJURP, HSBP1, NR4A2

Low expression (100):
ZNF664, ZNF22, PROSER3, ZNF449, CCDC112, UHMK1, TACC1, ONECUT3, CCNA2, ERN1, MTMR4, SCARA3, IFI30, DDX52, SNX8, CLSPN, SDC1, LIMCH1, SPICE1, ATF6, KMT5C, ENO1, RRP36, SEMA4D, CCDC71,
CEP78, PLIN2, SLF2, PPP1R15B, PDCD11, SUN2, FAM199X, CEP68, ISG20L2, RRM2, EXO1, GATA6, RGPD5, ATXN2, FAM161A, PDLIM2, ATF7, RAB11FIP4, KANK2, PALM2AKAP2, ATAD2, TBC1D32, ESCO2, RGPD8, DMWD,
RHOBTB3, BMS1, TYW2, DUSP6, DDX49, FZR1, NEK2, PTBP1, PPL, JPT1, WEE1, CCDC137, TTLL5, ZNF428, TOX2, S100PBP, JOSD1, ZNF770, ANKMY2, ABHD17A, RBM28, SCNN1A, DBNL, FAM117A, ODC1,
ZNF184, CRIPT, FAR1, EHBP1, GBF1, ENC1, USP37, ARL6IP6, SINHCAF, PTK7, PIAS3, DERPC, ZDHHC5, MTUS1, MCL1, FNDC3B, HMBOX1, CHCHD2P9, SLC2A4RG, TBC1D30, NOC3L, MAST3, DDX10, ZCCHC9, RRBP1

Gene list: G-1
Link: https://pubchem.ncbi.nlm.nih.gov/compound/5322399
